# Ciliopathies certain heterogeneity showing mutated, PMC6421331 (Table1)

Organism: Homo sapiens
Source: Enrichr library Table Mining of CRISPR Studies
Set type: hits from tables of published CRISPR screens

Genes (186):
GLIS2, RSPH1, DRC4, PDE6D, TUBB4B, ODAD1, IFT140, CEP41, LZTFL1, BBS2, PRPF4, PRPF31, ARL13B, ODAD4, PRPF6, PIBF1, MKKS, CEP83, PRPF8, KIF7, CEP120, WHRN, MYO7A, TMEM231, ZNF423,
DNAI2, USH1E, NEK1, IFT43, CLRN1, TCTN2, MCIDAS, WDR35, DYNC2I2, CDH23, USH1C, MKS1, CC2D2A, BBS9, XPNPEP3, RP1, INTU, TMEM216, IFT74, TMEM138, DNAH11, VHL, RPGRIP1L, SCLT1, AHI1,
LCA5, CEP164, TTC21B, SPAG17, CSPP1, EXOC4, CFAP300, PDZD7, CEP104, NEK8, KIAA0753, ANKS6, CENPF, TTC8, IFT38, SUFU, PCDH15, PRPF3, IFT54, PKD1, TRIM32, IFT52, RPGR, ADGRV1, IFT172,
PKHD1, HYLS1, CPLANE1, PKD2, RSPH9, KIF14, MAPKBP1, RSPH3, LINC00515, LRRC56, BBIP1, RSPH4A, CCDC28B, DNAAF6, BBS7, CFAP410, TTBK2, DDX59, NPHP1, IFT122, CEP19, NPHP3, IFT80, DNAH9, CIB2,
DNAAF11, CCDC39, WDR19, STK36, TMEM67, DYNLT2B, DYNC2H1, DNAI1, DYNC2I1, DCDC2, CEP290, ODAD3, CEP55, TCTN1, DNAAF1, EXOC8, TMEM237, DYNC2LI1, DNAAF4, CCDC40, B9D2, CEP78, CDK10, KIAA0586, ATXN10,
HYDIN, ZMYND10, EYS, KATNIP, C2CD3, SPAG1, BBS5, DNAH5, DRC1, HARS1, DNAAF2, MAK, CFAP418, TMEM107, SDCCAG8, TOPORS, DNAAF3, WDPCP, DNAAF5, NME8, EVC2, ARL3, DNAJB13, IFT27, INPP5E,
CILK1, CDHR1, DNAL1, USH1H, SNRNP200, IFT81, OFD1, BBS10, MNS1, RPGRIP1, IQCB1, CFAP298, EVC, DRC2, NPHP4, TCTN3, B9D1, TBC1D32, ARL6, INVS, CELSR2, ARSG, ODAD2, DNAH1, USH2A,
ARMC9, BBS12, DNAAF19, ALMS1, SPATA7, USH1K, BBS1, TULP1, CFAP53, WDR11, BBS4

Study: PMC6421331
